Celecoxib-35 mg/kg in Corn Oil-Rat-Heart-5d
Rattus norvegicus, Enrichr library DrugMatrix

Set type: genes differentially expressed in rat or human cells and tissues after a compound
Resource: https://ntp.niehs.nih.gov/drugmatrix/

Up-regulated or higher (300):
Mrps16, Ddx6, Mylk3, Ccdc86, Ints13, Hspb6, Pcmtd2, Ahdc1, Myadml2, Yme1l1, Mxd4, Hacd2, Zeb1, Ctsd, Abcc1, Nnat, Sgcb, Atp5mc2, Cipc, Lgals1, Usp7, Tcf4, Tmed9, Prkaa2, Casq2,
Srrm2, Col5a1, Ldb3, Kmt2e, Dhrs1, Ppp3ca, Sh3bgr, Rabl6, Cpne3, Cyp51, Camk2n1, Pxmp4, Erg, Txndc12, Paics, Vwf, Mrpl16, Sln, Echs1, Atp5po, Papola, Alcam, Cox18, Rnf166, Stx7,
Creg1, Aoc3, Fth1, Immt, Lamtor2, Ak3, Mtmr9, Pdrg1, Cd36, Cdc42, Dst, Cidea, Wbp1l, LOC690109, Lrp6, Atp5mc1, Hectd1, Cavin1, Slc25a4, Coq9, Smpd1, Kmt5a, Scn7a, Camk2g, Pafah1b1,
Bmpr2, Cisd2, Rpl29, Dyrk2, Cdk19, Msl2, Txlnb, Pln, Acadl, Galnt2, Nap1l1, Folr1, Msi2, Sdhb, Klf6, Gnao1, Rab8b, Retsat, Zdhhc20, Gatad2a, Apln, Irf2bpl, Psmd12, Laptm4b, Tpt1,
Hopx, Rps20, Cpd, Rps17, Psma4, Babam1, Map3k12, Mrpl45, Desi2, Eif3a, Psmd4, Stt3b, Trak1, Copz1, Hipk2, Ppp1r18, Mrpl18, Ugp2, Macrod1, Sox4, Tubb4b, Phospho1, Mtdh, Hspb7, Atp2b1,
Tpd52l1, Spop, Loxl2, Nr0b2, Swi5, Ndufb7, Rai14, Arid2, Obscn, Trim72, Cox17, Cox5a, Stard10, Rbm25l1, Idh3g, Rpl39, Nf1, Micos10, Alpk3, Ehd4, Actr10, Stx4, Rnf10, Sytl2, Lamp2,
Vezf1, Cacna2d1, Dhdds, Atp5f1a, Ccnd2, Dynll1, Vim, Zbtb7a, Ccnt2, Clu, Man2a2, Tsn, Pitpnb, Arl6ip5, Wdr37, Rasa1, Cldnd1, Rhoa, Akr1a1, Klf4, Polr2f, Clic2, Klf9, Arhgef12, Sod1,
Erlec1, Magt1, Qki, Stat3, Mef2a, Cdh13, Hip1, Ckm, Tcp1, Lman1, Ybx3, Mrpl43, C17h6orf62-ps1, Pfkm, Wdfy1, Timp2, Cisd1, Coq7, Atp5mc3, Dcn, Ube2g1, Fads3, Mapk8ip1, Tle5, Hmgn1,
Actn2, Slc4a4, Inha, Palm2akap2, Cox6a2, Btf3, Rgs5, Txn1, Rab12, Itm2c, Rps10, Apoe, Ybx1, Add3, Cbx6, Plcg1, RGD1561181, Nme2, PMF31, Csde1, Pgap2, Cxxc5, Egln1, Lmo4, Bcr,
Gpr21, Arl8b, Klhl41, Plpp3, Ythdf3, Ergic1, Secisbp2l, Tor1aip1, Ndufb5, Trio, Rtl8a, Dram2, Rock2, Pfdn1, Myo9b, Anp32a, Eps8, Rpl6, Pts, Rtn4, Pcmtd1, Atp5mf, Optn, Trap1, Rps8,
Slc25a30, Glul, Fam111a, Samm50, Cd47, Sumo3, Rpp14, Ca3, Itgb1bp2, Ddx24, Napa, Park7, Poglut3, Tns1, Gda, Lamp1, Tsc22d4, Atp6v1h, Myl3, Kcnk3, Anapc5, LOC100125365, Slc25a20, Bckdhb, Ube2r2,
Ndufaf8, Trappc5, Nfib, Mdh1, Tmem256, Ttn, Utp3, Tmed7, Abcb10, Pi16, Pum1, Sertad2, Oxr1, Mpp1, Pdia3, Cstb, Jade1, Pdlim5, Msln, Igfbp5, St3gal5, Efr3a, Wsb2, Gsk3b, Atp6v1c1

Down-regulated or lower (300):
Abra, Acaa2, Acadm, Acads, Acadvl, Acox1, Acta2, Adam10, Adam15, Adamts1, Adora3, Akr1b1, Akt1, Akt2, Alas1, Ankrd13c, Apoo, Aqp7, Araf, Arf4, Atf3, Atp5f1c, Atp5f1d, Atp5pb, Bag1,
Banf1, Bmal1, Bola3, Bsg, Btg2, C1qbp, Calm2, Calm3, Canx, Capg, Capn15, Cav1, Ccdc80, Ccn2, Ccng1, Cd74, Cdc5l, Cdkn1a, Cep19, Chchd3, Chmp5, Chpt1, Cltc, Cmbl, Cmc1,
Coa5, Copa, Cops9, Coq10a, Cox7a2l, Cox7b, Cox8b, Cpt1b, Cpt2, Cryab, Cs, Ctbp1, Dab2ip, Decr1, Dennd2b, Dennd5a, Depp1, Dhrs7c, Dlc1, Dnlz, Dot1l, Egln3, Eif2b4, Eif4a1, Eif5,
Eln, Enc1, Faap24, Fabp4, Fblim1, Fhl2, Fkbp1a, Flna, Fmc1, Fos, G0s2, Gabarap, Gclm, Gfm1, Gja1, Gpc1, Grn, Grpel1, Gspt1, Habp4, Hadh, Hadhb, Hcfc1r1, Herpud1, Hhatl,
Hipk1, Hk1, Hmga2, Hnrnpm, Hprt1, Hrc, Hsbp1, Hspa8, Hspb8, Hspe1, Ibsp, Id3, Idh3a, Ifit2, Ifngr1, Ifrd1, Inhbe, Jun, Kcna2, Kcnt1, Kdelr2, Kgd4, Klc1, Kmt2b, Lage3,
Lamb1, Lamtor1, Larp4b, Ldha, Ldhal1, Lmcd1, Lmod2, LOC100910973, LOC120101643, Maf1, Mag, Mavs, Mcee, Mcrip2, Mdh2, Me1, Mfn2, Mlycd, Mmp2, Mpc1, Mrpl17, Mrpl28, Mrps14, Mrps23, Mrps33,
Mrps35, Mtm1, Mtus1, Mtx2, Myadm, Mybpc3, Myh11, Myh9, Ndufa10l1, Ndufa5, Ndufb11, Ndufb8, Ndufs6, Ndufs7, Nexn, Nfe2l1, Nipsnap1, Nnt, Nptxr, P4hb, Pabir1, Pacc1, Pacsin2, Pan3, Papss1,
Pcbp1, Pcsk6, Pcsk7, Pdcd6, Pdk1, Pdk4, Pdlim1, Pdlim3, Penk, Per1, Phldb1, Pkdcc, Pklr, Pla2g5, Plat, Plec, Plpp7, Pmp22, Pnpla2, Pole4, Ppa1, Ppp1cb, Ppp1cc, Prdx1, Prdx2,
Prodh1, Prph, Prps1, Psma5, Psma6, Psmd2, Psme1, Ptpn11, Rab11a, Rab3a, Rab5if, Rack1, Raly, Rangrf, Rbm10, Rbpms, Rere, Retreg1, Rexo2, Rhot1, Rnpep, Rpl10, Rpl23, Rpl32, Rps11,
Rps15, Rps3a, Rps6, Rrad, Rraga, Schip1, Sdcbp, Sdhd, Selenof, Selenop, Septin2, Sert1, Shank3, Slain2, Slc16a1, Slc38a2, Sltm, Smad5, Smim7, Snrnp27, Sorbs1, Spag9, Sparc, Spink8, Srsf11,
Srsf5, St3gal6, Tacr1, Tagln, Tagln2, Tbca, Tcea3, Tfam, Tfrc, Tgm2, Thap3, Timm10, Timm17a, Timm23, Tmed2, Tmem126a, Tmem134, Tmem14c, Tmem222, Tmem38a, Tmem41a, Tmem65, Tmem82, Tnni3, Tnni3k,
Tpm1, Tpm4, Trak2, Trappc2, Tsc22d1, Tsc22d3, Tspan12, Tspan3, Tuba1b, Txnip, Uba2, Ubr4, Usp14, Vdac2, Vdac3, Vegfa, Vps51, Wdr1, Wdr83os, Xirp1, Ywhag, Ywhah, Zfp36, Zfp638, Zfx
